Organism: Homo sapiens
Source: Harmonizome dataset Carcinogenome Chemical Perturbation Carcinogenicity Signatures
Set type: small molecule perturbation
Association: gene-small molecule perturbation associations by differential expression of gene following small molecule perturbation
Measurement: gene expression by L1000 assay

Increased expression (19):
LCN2, PNKP, NOTCH1, CHMP6, LOC122526780, RPP38, KLHL21, NR3C1, CARMIL1, MLLT11, CXCL2, HLA-DMA, SQOR, NR1H2, EPHA3, ADAM10, ADH5, NKAPD1, PWWP3A

Decreased expression (30):
IARS2, PCNA, EGF, OXA1L, PPP2R3C, VAT1, TARBP1, LDHD, CASP7, DNAJA3, DNM1L, TLR4, YME1L1, CSK, PPP2R5E, POF1B, PRPF4, CCNB2, KCNK7, ST6GALNAC2, LHX6, CDKL3, CACNG3, FAAP24, NFS1,
GAN, HTR1E, NSDHL, TXNDC9, GTF2H3

Gene set: CRCGN009_HEPG2_24H:P15
spironolactone 5.16 um perturbation at 24 h in HEPG2 (Carcinogenome)
